ZNF330
Homo sapiens, CM4AI KOLF21J CRISPRi Gene Perturbation Atlas, Harmonizome

Up-regulated genes (246):
CELF6, EPGN, NSUN3, CLEC18A, NUDT18, IQCN, MYH15, TCF21, PAGE4, SLC39A2, TRAF3IP3, DCAKD, POU3F3, ZNF134, REXO4, PCDHA7, LST1, POU3F2, DTX3, RAB7B, PPOX, TAS2R30, UNC13C, SPINK1, SUN3,
SIGLEC9, CRB1, GCSAM, HPGD, MAPK11, GBX1, KLHL35, STRN3, GAS2L2, SMIM43, NXPH3, C8orf74, SLC38A3, NCR3LG1, FCGR2A, CPNE6, SEL1L2, CACNG1, OSR2, ASCL3, CLDN5, LAMB4, FAM237B, APOH, LOC107986837,
TLDC2, CIROP, C15orf62, HHLA2, GAN, CD70, NDC80, SMPD3, CCDC198, C7, ATP10B, ALDH8A1, ICAM4, MKRN3, SIL1, MEN1, RIPOR1, SNTN, TMEM204, RAMACL, ANGPTL4, FGF9, NR1I3, GPR22, KCNK7,
IZUMO3, CDYL, C1QTNF7, GARIN1A, MYO16, TSHZ3, MAFF, GPRC5D, SERPINB5, KNOP1, NFRKB, SIAH3, ADAD2, YPEL4, RNF17, GBA3, GOLGA8H, LMO3, TMPPE, FNDC5, ANKRD40CL, MOS, CASP4, IP6K3, CEBPA,
LPAR2, SPATA22, EFNA4, TRAPPC6B, MYBPHL, ARR3, KLRF2, MORC1, GATA3, HCLS1, NPIPB9, CSMD3, C8orf89, KCNE2, SPDYC, OR52N2, HHEX, CFAP45, SLC25A42, GATA6, SHC4, LHFPL7, HTRA4, TSPAN4, TEX101,
OVOL1, TIMM29, CCDC13, IRX1, LRRC25, TMA7B, GPR33, XG, ASB12, BTG4, ANGPTL6, FOXF2, CA3, WNT8B, COQ8B, RAG1, C9orf72, RGS4, IFITM10, MYCT1, TMEM11, THTPA, PTPRQ, INKA1, IRX4,
ABCC11, LCN12, TRIM50, LEP, FOXP3, FFAR4, SCML4, KRT17, PAX6, TFAP2A, SDSL, PRSS41, RTN4RL1, JCHAIN, APOBEC3H, MGARP, ATG2B, REELD1, OXGR1, FAM161B, CPLANE1, MYMX, MROH7, BAAT, VN1R1,
PNLIPRP1, CENPP, NEIL1, SMCO3, GNGT2, CCDC89, SPON2, TRIB1, CASQ2, CD300A, GNPDA1, GAB3, INCA1, S100A14, HTR1E, SLC25A4, VAV1, GCNT3, KIF2C, SLC14A1, CXCR2, LAMP3, CALCA, ACOX2, TRPM2,
GOLGA8R, PRKCD, NPAP1, NWD2, TNFRSF6B, SLC22A6, STMND1, SULT1C3, CD8B, TF, CXCR4, LGALS2, CFAP107, OR9Q1, SFTPB, SLITRK1, LTF, VSIG10L2, NPFFR1, CES4A, NLRP7, SPINK13, SPNS3, KRT222, TGM7,
KLHL6, IL5RA, CLEC4D, KCNJ12, PRAP1, PCDHGA9, SIGLEC7, SCN2B, BTBD19, MID2, DGAT2L6, ANKRD65, OR4D1, CFAP97D2, TBL2, DNASE1L2, SMN1, FIBCD1, C3orf22, TEX14, HPGDS
